24hr ethionine
Rattus norvegicus, Enrichr library TG GATES 2020

Set type: genes differentially expressed in rat or human cells and tissues after a compound
Resource: https://toxico.nibiohn.go.jp/english/

Genes (1192):
Echdc3, Ift70b, Ppox, H3c1, Nup205, Prpf4b, Nusap1, LOC102550824, Fkbpl, Chpf2, TRIM30E-PS1, Zfp287, Uqcc5, Alkbh1, Tap2, Xpo1, Tdrd3, Ca8, Sec61a1, Tspo, Ugt2b34, Fads1, Vangl1, Ctla2a, Hgd,
Zbtb38, Pno1, Cyb561d2, Sympk, Ankrd46, Nedd9, LOC100911030, Pradc1, LOC102553883, Nop58, Dolk, Fmo5, Polr1b, Fam110a, Kctd18, Pdrg1, Atf5, Slpi, Slc1a2, Svip, Spc25, Sik2, Ogt, LOC501038, Casp3,
Pdzd8, Ero1b, Prr14l, Nat8f4, Dram1, Ythdc1, Dsg2, Phospho2, Nucleolin, Bdh1, Utp15, Hmmr, LOC100910237, Tm9sf3, Tapbp, Dspp, RT1-S3, Timm8a1, Gemin4, Abcg8, Gemin7, Ncoa7, Fxyd1, Skil, Gadd45g,
Nol12, Nmrk1, Mrps34, Mrps18b, Psmf1, Afg3l2, Zfp518b, Slc11a2, Tnfaip3, Mak16, Zmym5, Fkbp5, Aldh1a1, Bag2, Acot13, Gstp3, Cand1, Ramac, Trappc5, MFAP1B, C2h4orf46, Chd1l, Mrpl48, Foxa1, Ccl3,
Afg2b, Mtus1, Rbmxl1, Ebag9, Pex7, Hdhd3, Ddx39a, Epcam, Dhx30, Ndufa11, Eef1e1, Mrm3, Dicer1, Psmb8, Ncapg2, Pusl1, Fahd1, Stbd1, Rragc, Rtl6, Tmem9b, Icam1, Itga7, Gpnmb, Wdr89,
Ddit3, Ube2t, Akap17a, Pabpc1l2a, Nck1, Mettl16, Slc33a1, Btg2, Phlpp1, Slfn3, Daam1, Ccdc97, Pdlim1, Mrpl19, Ddx39b, Ube2o, Rnf121, Cped1, Rtp3, Scaf1, Prpsap1, Ninj2, Med6, Lcp1, Tff3,
Akr1e2, Tm7sf2, C1qbp, Hnrnpa0, Exosc3, Rxrg, Gmppb, Aldh1l2, Hmgn2, Kdm5c, Vps37b, Ptprd, Ipp, Frs2, Prr5, Prodh2, Fgf1, Timm10b, Manf, Riox2, Araf, Apex1, Gemin5, Thumpd3, Bkgd,
Map3k20, Itga6, Wasl, Gadd45a, Crebzf, Zfp292, Slc9d1, Snrpa1, Scaf8, Zfp451, Bst2, Rab20, Rb1, Gpr155, Prpf3, Pik3c2g, Nuf2, Haus6, Zfp423, Patj, Irs3, Il7, Tmem82, Hnrnpu, Oas1a,
Ehd1, Tbc1d9b, Dpy19l3, Ifi44l, Nrip3, Pnisr, Ppm1d, Siglecf, Ostn, Mrpl44, Msi2, Aurkb, Tmem86a, Slco1a6, Rmi1, Rogdi, Atosa, Prkcz, Rlf, Ascc3, Pbdc1, Osgepl1, Galk1, Ripk3, Traf4,
Ier5, Slc35f6, Nxt2, Scyl2, Acot4, Apoc4, Rbm34, Prcd, Pop1, Cstf2, Dph5, Letm1, Lcat, Hacl1, Fdx2, Tkfc, Camsap2, Alas1, Cisd2, Slc43a1, Zfx, Mrpl43, Mif, Fastkd2, Sestd1,
Coq10a, Azin2, Zfp317, Ppp3cb, LOC100911806, Btd, Eif2b5, Rif1, Nprl2, Rarres1, Dynll2, Macrod1, Gulo, S100g, C18h18orf54, Cutc, Nfe2l1, Slc67a2, Cyp39a1, Kng2, LOC102553917, Nol8, Lcmt2, Gmeb2, Jun,
Tyms, Baz1a, Igf2bp3, CBM2, Tor1aip2, Gpn2, Nup62, Rab40b, Eloa, Tspyl1, Tpgs1, Foxp1, Chsy1, Slc27a5, Il33, Tsen2, LOC102554481, Nudt14, Wtap, Taf9b, Trmt6, Rab9a, Arl4a, Arl6ip1, Dhrs13,
Sh3d19, Agpat3, Bet1l, Knstrn, Ccl4, Ifrd1, Nbn, G3bp1, Slc26a1, Tmem143, Gdf15, Ndufv3, Tbc1d25, Snx21, Slc17a4, Pgcka1, Cep68, Bdh2, Snrpa, As3mt, Ddias, Wfdc1, Polg, Gnptab, Zfp655,
Efna5, Maged2, Klf11, Kyat1, Orai1, Aqp7, Nsun4, Cacnb2, Atp8b4, Zfp592, Dnajb1, Oplah, Rnf169, Odc1, Sar1a, Taf5, Harbi1, Degs1, Hectd1, C8h15orf61, Pias3, Zdhhc13, Inpp5f, Lancl1, Apobec1,
Mier3, L3hypdh, Ppp2r5e, Phf3, Akip1, Hdhd2, Lrrfip1, Tfr2, Trim27, Macir, Myh7b, Mrpl40, Map3k4, Ptgr1, Spa17, Brat1, Lrrc47, Uvrag, Fmo3, Sptbn2, Tex10, Ccnd1, Popdc2, Mtpap, Thnsl2,
Tcerg1, Abhd5, Gas6, Dcxr, Mx1, Slc6a13, Isyna1, Ldb3, Cinp, Ube2l6, Top2a, Retreg3, Hivep1, Agmat, Usp6nl, Cipc, Lrp10, Tbc1d8b, Hsd11b2, Stat1, Cyb5r3, Aspdh, Stard5, Spryd4, Pex11a,
Usf2, Snrnp200, Srsf6, Dstl1, Pgp, Ifitm3, Cpt2, Edem1, Cxcl1, Mov10, Ndc1, Mcm7, Abt1, Immp1l, Dus1l, Tasor2, LOC102555644, Sowahc, Mybl2, Tom1l2, Trappc6a, Phlda3, Ces1d, C9h2orf69, Ano9,
Insig1, Rab8b, Rcbtb2, Cenpl, LOC100911553, Ambra1, Crebl2, Atrn, Prxl2c, Dnaja1, Actn2, Sdf2l1, Ube2c, PSME2B, Hspb6, Dzip3, Thoc7, Rab33b, Cd47, Chpt1, Helq, Zfp629, Ganc, Tmem219, Inhbc,
Cmtm8, Apbb3, Psip1, Qng1, Rbm48, C1qtnf3, Mrpl34, Ly86, Slc25a10, Gosr1, Decr2, METTL7A1, Mrpl46, Adprm, Jmjd6, Tpm3, Fam32a, Cbll1, Ppm1g, Usp9x, Plekhf2, LOC102546784, Cdkn1a, Ankrd49, Ppdpf,
C10h5orf15, LOC102550606, Hace1, Mtmr14, NAIP3, Zfp770, Slc29a1, H2BC7, Mat2a, Jade1, Ddx23, Cmpk2, Hmox2, Myom1, Cdkn2aip, Clybl, Rpp25l, Rtp4, Upf2, Cav2, LOC100912031, Plscr1, Ifit3, Abhd14b, Gria3,
Cd83, LOC102554026, Rbp7, Irf9, Zfp672, Anks4b, Prkaa1, Ripk1, Them7, Slc44a1, Sgcb, Ermp1, Timm17a, Psmb9, Slc25a23, Tapt1, Adh7, Hsp90b1, Rnf213, Eci1, Plcxd2, Llph, Ube2n, Pla2g6, Pdk1,
Abitram, Birc2, Dtx3l, Gas5, Scrn2, Tnfaip8, Hnrnpa1, Pcsk6, Aldh6a1, Hps6, Ndufaf1, Mgst2, Thnsl1, Acss3, Abcb1a, Arhgap26, Cggbp1, Gstm2, Gsta4, Cep170, Ddhd1, Rbfa, Oard1, Abcb6, Ddx54, Zfp202,
Tbl1xr1, Heatr4, Tm9sf4, Rdh11, Eppk1, Cdadc1, Minpp1, Plpp6, Ctsf, Pgam5, Helz2, Xpnpep3, Spc24, Man2c1, Lysmd2, Mgst3, Copz1, Zxdb, St8sia3, Srsf10, Ehhadh, Sdad1, Selenon, Rtn4rl2, Ltbp4,
Enc1, Acsm2, Hint3, Wdr46, Parp14, Timm10, Gpr146, Slc60a2a, Klhl18, Sil1, Mbl1, Lonp2, Shq1, Polr1a, Tmed3, Tssc4, Vasp, Fam222b, Gnb1l, Oser1, Shroom2, Serpina12, Eif1a, Isg15, Isoc2b,
Hnrnpl, Trio, Slc25a32, Sh3bgrl, Gmppa, Phaf1, Atp6v1d, Wfdc3, Ythdf2, Zgpat, Fabp12, Atp13a5, Zbtb45, Cyp1a2, Gpatch4, Osgin1, Ankhd1, Ppp1r8, Adtrp, Purb, Trim37, Dsc2, Sgpl1, Naa16, Pklr,
Rnf25, Stim2, Spcs2, Pbk, Slc23a2, Zfp84, WDR20RT, Mrto4, Hck, Mterf4, Lgals3bp, Il1rap, Coa7, Ptges2, Sds, Ccnb2, Pigo, Rrp15, Krcc1, Mbp, Apon, Banf1, Klrg1, Stac3, Mrpl41,
Rrp8, Hdip1, Prep, Sfxn5, Snrpb2, Palmd, Ddx20, Pmepa1, Rpf2, Zcchc8, Parp12, Ppp1r27, Hbs1l, Lhpp, Ppcs, Uspl1, Gna12, Serp1, Pde4dip, Smim14, Col18a1, Mims1, Srrd, Lrpprc, Abhd1,
Cadm1, Cryz, Pcbd2, Myo1d, Ociad2, Ctr9, Cxcl10, Klhdc7a, Ndufa6, Ptprs, Ppp4r2, Tatdn2, Iftap, LOC100909729, Rbm26, Polr1f, Rnf146, Ccdc68, Slc35b1, Apol7a, Reln, Rwdd3, Thrap3, Ampd2, Mrps25,
Slc6a9, Decr1, Nfe2l2, Kbtbd2, Fasn, Raph1, Mphosph10, Pcp4l1, Hnrnpll, Rpp38, Vps45, Mex3c, Acaa2, Clic4, Ifgga2l1, Dipk1a, Mpeg1, Tyk2, Mx2, Smarcc1, Secisbp2l, Ssr3, Cdk2ap2, Spart, Nfx1,
Fhip1b, Gchfr, Srgap2, Riox1, Hapstr1, Irak3, Peli1, LOC684841, Nudt12, Extl1, Nop9, Rcan1, H4cl1, Nolc1, Kifc3, Gmpr2, Gtf3a, Yipf2, Arl13b, Pop7, Ptgis, Galm, Cdc23, Tlr1, Tmem252,
Ripk4, Dixdc1, Ubap1, Aldh1a7, Zhx1, Tpmt, Gbp7, Gstt1, Trex1, Creld2, Ptpn21, Txlna, Accs, LOC100912449, Crot, Med7, Gar1, Uimc1, Fdxacb1, Ndufaf4, Bag3, Flywch2, Fmc1, Fubp3, Fem1c,
Elapor1, Sectm1b, Lyz2, Zfp688, Tmem11, C2h1orf52, Helb, Hsd17b7, Rbms2, Lysmd4, Smim19, Ttc38, Acbd4, Ech1, Tsx, Trim26, Wwtr1, Srxn1, Foxred1, Zfp593, Bola3, Srp54a, Msantd4, Dcaf5, Akap8,
Caprin1, Jam3, Ilf2, Cpped1, Exph5, Mrpl50, Hsph1, Mrm2, Cope, Btbd3, Siah1, Dnajb14, Extl2, Acad10, Kti12, Crym, Vcpip1, Sfmbt1, Smpd1, Cabp1, Brix1, Tmbim7, Ms4a6a, Med28, Magt1,
Ca2, GM44505, Washc4, Slc22a6, Zng1a, Cops7a, LOC100910973, Bphl, G0s2, Zbtb35, Mtmr10, Ca14, Hamp, Utp25, Gucy1b2, Plin3, Pdp2, Ppib, Ces1e, Vegfb, Cyp2t1, LOC102547242, Ccdc51, Fam151b, Pold3,
Fcgr3a, Sqle, Ypel5, Pde12, Vkorc1, Usp15, Atl3, Ocel1, Dynlt3, Acadsb, Zfp322a, Bclaf1, Pcbp2, Ogfr, Prss36, Fam220a, Nucb2, Enpp4, Msn, Trit1, Mrpl49, Sdc1, Lmf1, Ccdc28a, Afmid,
Avpr1a, Ly6e, Rcor3, Plxna2, Utp18, Fdft1, Lect2, Acsl5, H2al2l, Bloc1s4, Ppp2r5c, Fn3k, Sel1l, Adgrv1, Pttg1, Gpr137b, Hmgcs1, Pcbp1, Csnk1e, Trmt10c, Zfp758, Pcsk9, Fbxo46, Nup98, Slc25a12,
Ccnb1, Ugt2b7, Mtap, Tap1, Puf60, Ufsp2, Lamb3, Rcl1, Tmem184c, Proser2, Pclaf, Casp8ap2, Slc5a6, Mcts2, Hnrnpdl, Nhej1, Ddx28, Eri2, PRSS43, Ep400, Smg8, Dlg5, Grem2, Avpi1, Cct8,
Prex1, Dnaaf9, Lclat1, Nipsnap1, LOC102554630, Tardbp, C10h17orf58, C4bpb, Son, Cyp4a1, Abhd11, Tmem132a, Nrcam, Hyi, Hnf1b, Dnase2b, Foxh1, B3gnt2, Ube2h, Ppm1l, Mmaa, Cxcl12, Rdh5, Irf7, LOC102546432,
C13h1orf53, Cmya5, Mrpl32, Hpd, Cryl1, Fggy, Rdh14, Pld4, Mb21d2, Glyctk, Dusp19, Nat2, Ift172, Lgals9, Cpsf6, Cela1, Rbsn, Ddx59, Pltp, Hexim1, Igsf6, Hint2, Rab34, Ftcd, Mpst,
Ddx18, Hyou1, Mllt1, Pmm1, Qtman, Tmem163, Zkscan1, Fkbp11, Glcci1, Plpp3, Agpat2, Cbr4, Zfp612, Bag5, Pdp1, Fads2, Copg1, Ccdc86, Adss1, Borcs7, Sun2, Tfrc, Nim1k, Tfb1m, Ccng1,
Zfp68, Scaf11, LOC102555928, Kmo, Sephs2, LOC100366216, Frmpd4, Elac2, Ano7, Brcc3, Il6st, Zbtb1, Ldhd, Phf12, Lrrc8d, Rpp21, Arhgap35, Mzt2, Tma16, Nxt1, Mad2l1bp, Rbks, Aldh1b1, Abcc6, Ca5a,
Yars2, Prkd3, Slc25a48, Uba7, Polr1e, Lig4, Lgr4, Ttc33, Gjb2, Usp12, Fah, Cdc20, Hddc3, Akap13, Fpgt, Myo7b, Smchd1, Pigx, Xpnpep2, Tmem205, Tut7, Tcf20, Rbm5, Igg-2a, Crb3,
Hnrnpr, Pex13, Abhd15, Dedd, Mrpl57, Lama3, Slc28a2, Gbp2, Bltp3a, Tefm, Kif20a, Abhd8, Lig3, Uroc1, Ammecr1l, Osgin2, C1h6orf120, Pdxkl1, IRGM1, Slc15a3, Sulf2, Epb42, Cyria, Mapk9, Rhob,
Gpr107, Rdm1, Pspc1, Mrps2, Vxn, Psmg3, Slc39a6, Lrp3, Cpd, Trim33, Tmem17, H6pd, Tp53rkb, Sc5d, Prmt2ip, Sec63, Gstm7, Trip12, Prmt9, Pcsk7, Idi1, LOC100912093, Ebna1bp2, Ntpcr, Fpgs,
Ccng2, Acp3, Mdm2, Gstz1, Usp10, Zfp426, Il4r, Qprt, Asns, Pkdcc, Psma7, Foxn3, Atp11c, Zfhx4, Inmt, Ifih1, Cluh, Rig1, Nsmce3, Omd, N4bp2l2, Chac2, Atp8b1, Tsr1, Caprin2,
Snrpd1, Ubr4, Arih2, Fhit, Slc3a2, Umps, Ablim3, Cited2, Nostrin, Tmem126b, Gpr68, Zpr1, Sf3b3, Ca1, ZFP750, Cyp2d4, Mospd3, C5h1orf50, Amfr, Ghrl, Upf3b, Plk2, Polr3g, Vhl, Rfx7,
Gtse1, Cnpl, Tbc1d31, Cd38, Oasl2, Borcs8, Tut1, RT1-CE5, Ppp1r9b, Phka2, Ptgr3, Irf6, Rcan2, Aen, GM13377, Ubash3a, Dapk1, Nrip1, Pmvk, Pdia6, LOC102550246, Tiparp, Ppp1r3b, Smim1, Opn3,
Slc61a1, Masp2, Calr, Ifi27l2a, C8h11orf52, Ly75, Arhgap5, Lypd8l1, Nek6, TCPM1, Zfp654, Nol6, Pink1, Rrs1, Chchd7, Fubp1
